Organism: Homo sapiens
Source: Harmonizome dataset GEO Signatures of Differentially Expressed Genes for Gene Perturbations
Set type: gene perturbation
Association: gene-gene associations by differential expression of gene A following perturbation of gene B
Measurement: gene expression by microarray

Increased expression (292):
AARS2, ABCB5, ACE2, ADCY7, AGAP3, APOL1, ARAP2, ARHGEF7-IT1, ARL10, ARL14, ARSA, ATP12A, ATP6V0D1, ATP6V1H, BABAM2, BATF2, BEX5, BFAR, BIRC3, BTN1A1, BTRC, C3, CASP8AP2, CASTOR3P, CAVIN1,
CCL22, CCN6, CCNP, CD19, CD274, CDA, CDH5, CEACAM1, CH25H, CLPTM1, CLSTN2, CLTRN, CMPK2, CRLF2, CRYGN, CSAG3, CSF2, CTAGE9, CTSS, CWC22, CX3CL1, CXCL10, CXCL11, CXCL17, CYLC2,
CYP2J2, CYP4Z2P, CYP51A1-AS1, DDX60, DDX60L, DELEC1, DHRS9, DHX58, DKFZP434J0226, DLG2, DMKN, DNAJC15, EEF2, EGFEM1P, EIF1AD, EIF4A3, ELP3, EML4, EPSTI1, EWSAT1, EXOC7, FABP2, FCHSD2, FERMT2, FEV,
FMNL2, GBP4, GIMAP2, GLI4, GMPR, GPR63, GRIA2, GRIN3B, GRIPAP1, GYPC, HELZ2, HERC5, HLA-B, HMGCR, HSH2D, HSPB9, IARS1, IDO1, IFI27, IFI35, IFI44, IFI44L, IFI6, IFIH1, IFIT1,
IFIT2, IFIT3, IFITM1, IFITM2, IFNB1, IFNL1, IFNL2, IL10, IL1R2, IL27, INTS2, IRF7, IRF9, ISG15, ISG20, KBTBD12, KCTD13, KERA, KIR3DS1, KLHL35, KLRF1, KRTAP4-4, LAMP3, LGALS9, LILRB3,
LINC00347, LINC00445, LINC00708, LINC00710, LINC00887, LINC01003, LINC02912, LMO2, LOC100128002, LOC100128416, LOC100134368, LOC100288675, LOC100506258, LOC101927164, LOC101927348, LOC101927616, LOC101928519, LOC101928812, LOC101929550, LOC101929607, LOC101929717, LOC102724612, LOC103611081, LOC158434, LOC286191,
LOC441666, LOC642426, LOC646241, LRIG1, LRRC37BP1, LYPD5, MAGEB6, MARCKSL1, MCM7, MED14, MIR663AHG, MMP12, MMP13, MMP26, MROCKI, MSMB, MTPN, MUC16, MX1, MX2, NCF2, NEBL, NEXN, NHS, NID2,
NKX2-2, NLRC5, NLRP4, NOC2L, NPBWR1, NR2C1, NT5C3A, NUP88, NUPR1, OAS1, OAS2, OAS3, OASL, OLIG3, OR2J3, OR52K3P, OSBPL1A, PARP9, PASD1, PCSK1, PDGFRL, PDX1, PLA1A, PLAAT4, PLEK,
PLEKHA4, PLSCR1, PMPCB, POLR1C, POLR3A, PPARG, PPIL3, PPM1K, PUM1, R3HDM1, RAP2C, RASGRF2, RASL10A, RBM11, RBM23, RBM43, RFPL3S, RHEBL1, RIGI, RIMKLB, RNF139, RNF213, ROPN1B, RPA1, RPS24,
RPS3A, RRP7A, RRP8, RSAD1, RSAD2, RTP4, SAMD9, SAMD9L, SAMHD1, SERPING1, SHISA3, SI, SIDT1, SLC15A3, SLC23A1, SLC25A29, SLC2A4, SLCO1C1, SLFN5, SOX30, SPINK6, SPP2, SRRD, SRSF7, SSR4,
STAT1, STAT2, STOML1, TAP1, TAS2R7, TBC1D28, TCAF1, TCEA1, TDRD7, TFPI2, TIGIT, TMCC1, TMEM235, TNFSF10, TNS1, TPH1, TRANK1, TRIM13, TRIM22, TRIM5, TRPC5, TRPC5OS, UBE2L6, UQCC2, USP18,
USP32, VIL1, VTCN1, WARS1, XAF1, XCL1, YEATS2, ZBTB32, ZCCHC17, ZDHHC15, ZNF300, ZNF346, ZNF490, ZNF689, ZNFX1, ZSCAN1, ZWILCH

Decreased expression (181):
OTUD6B, RAB3GAP2, KIR3DL1, LOC100505718, CACNB2, LOC100287166, LOC101928135, FRY-AS1, PLCB3, HAUS3, LOC100130992, AP2A1, OR2C1, NET1, LINC01252, LY75, LRSAM1, TMEM132D, VN1R2, ECHDC3, HCG22, AIP, SLC26A4, TEDDM1, PACRG,
FKBP10, SOSTDC1, TMX2, TRIM16L, NANP, RBM38, OTUB1, RPL3, HNRNPA2B1, TMEM220, FAM13A-AS1, ZNF555, IGHA1, PLAA, ARF3, LIMD2, RNF10, CXCL14, PYROXD2, HMGXB4, LIN28B, LOC399884, RHOH, ABI1, ARHGAP33,
NEB, SPAG7, PDS5B, LOC100129852, KRTAP9-3, FLJ20518, RPLP0, WWOX, LOC154872, PTTG2, HHLA1, SCARNA2, IGIP, TBATA, ZNF212, PRRG2, NONO, XYLT2, BNIP1, SLC30A3, RHOD, SCFD2, CCDC117, H1-6, MRTFA,
LOC100499194, BRD9, GLTPD2, PFN1, SNORA72, TSPAN13, ZKSCAN8, CHAF1B, SLC16A9, SERP1, CCDC102A, OCR1, TEX29, KIF24, MBL2, HAVCR1P1, SLC2A5, CNBP, H4C9, LOC101928052, DCLK3, NEDD4, NAP1L4, PPAN, LOC101928940,
FRMD7, LRRC73, U2AF1L4, RAD51AP1, HSPA8, NIT1, DENND10, S100A2, AKAP10, HADHB, DLGAP2, NUDT16, CCDC125, AADACL2, SRRM1, B9D1, SYT4, LOC728868, ZNF560, DENND5B, MRPL1, RRAGD, PRR14, FLJ31945, SENP1,
LOC101927244, NSUN4, SNAP23, PDE4B, WHR1, GCM1, CABP5, LINC01148, SLC1A3, ARHGEF16, UPP2, NPY1R, LOC145837, PCDHAC1, PNPLA8, CDS1, SPRR2B, STIM2, TMEM145, GP1BB, PTPN12, CARMIL1, BSPRY, ZNF355P, SULF1,
LIN7C, KCNE2, SOST, SLA2, TSPAN7, INSM2, LPIN2, PPRC1, RPL10, PPP4C, LINC00557, IGKC, IQCF5, TRAT1, SMIM3, CSTF3, GRK2, F10, YTHDF3, RAC3, POPDC3, HCG4, BAZ2A, ALAS1, TREM2,
LOC101926960, PBDC1, TMEM170B, CRACR2A, DNAJB1, MYH11

Gene list: P63_DEPLETION_GDS2534_63_human_ME180 cervical carcinoma cells
Study: GDS2534
Link: http://www.ncbi.nlm.nih.gov/geo/query/acc.cgi?acc=GDS2534
